Bone Marrow Slamf9 Pdcs GSE131633 1
Mus musculus, Enrichr library RNAseq Automatic GEO Signatures Mouse

Study: GSE131633
Set type: genes differentially expressed between conditions of a GEO RNA-seq study

Up-regulated or higher (250):
Abcg3, Abhd15, Abhd17b, Acap1, Adcy7, Adk, Adrb2, Ak8, Angptl7, Ano8, Aox2, Apoe, Apoo-ps, Arhgap25, Arhgap4, Arhgap5, Arhgef10l, Arid3b, Asah1, Atp2a3, Atpsckmt, Bank1, BC005537, Bcl2, Bmp2k,
Bsn, Btbd3, Btla, C8a, Cacna1e, Cat, Ccdc88b, Ccnd1, Ccr2, Ccr5, Cd19, Cd209a, Cd209c, Cd209d, Cd244a, Cd276, Cd28, Cd79a, Cdc14a, Cdh1, Cebpd, Cep192, Cfp, Clec4g, Clk1,
Clk4, Cln8, Col15a1, Col23a1, Crem, Csgalnact2, Ctnnd2, Cyfip1, Cyp4f16, Cyp4f18, Cytip, Dclre1c, Ddit4, Degs2, Dgkz, Hrh2, Dip2c, Dipk1a, Dmwd, Dnajb1, Dnajb14, Dntt, Drc8, Dusp7, Dynll1,
Dynlt1c, E2f2, Erbb3, Erc1, Ermap, Etv5, Evi5, Evl, Fam171a2, Fam193b, Fam234b, Fbxl13, Fcmr, Fkbp4, Fos, Foxm1, Fth1, Fyb2, Galnt12, Gapt, Gem, Gm10382, Gm11223, Gm12928, Gm20605,
Gm20708, Gm20716, GM20721, Gm9821, Gpr174, Gria3, Grm8, Gse1, H1f2, H2ac25, H2bc21, Hba-a1, Hbb-bs, Hbb-bt, Hip1, Hnrnph1, Hrh1, Hs3st3b1, Hsp90aa1, Hspa1a, Hspa1b, Hspa8, Hsph1, Igsf9, Inpp4a,
Ints6l, Ipo9, Irf4, Itpk1, Itprid2, Itsn1, Ivns1abp, Jakmip1, Kank2, Klrd1, Kynu, L3mbtl3, Ldhb, Lifr, Lmo4, Lrp8, Lyrm7, Man1c1, Map2k6, Marchf1, Mbnl1, Mef2a, Megf9, Mgat4a, Mn1,
Ms4a4c, Msh5, Myh14, Myo1f, Nabp1, Naip5, Nme3, Notch1, Notch3, Nrp1, Nrxn2, Nufip2, Padi2, Pde7a, Pdzd4, Per1, Phlpp2, Plekhg5, Pnck, Pnpla6, Pold1, Ppm1e, Prkar2b, Pkd1, Tep1,
Ptprs, Rab33b, Ralgps1, Ramp1, Raph1, Rasal3, Rasgrp2, Rgl1, Rgs2, Rhno1, Rhou, Ripor2, Zfp36, Rnf167, Robo3, Rps6ka5, Safb2, Samd9l, Sat1, Sema4c, Septin11, Serinc5, Setbp1, Sfpq, Sh2d1b1,
Six5, Skap2, Slc22a12, Slc22a23, Slc2a4rg-ps, Slc37a2, Slc43a2, Slc49a4, Slc4a1, Slpi, Smad3, Snx9, Sp140l1, Spns1, Srp54a, Srpk2, Srpk3, Stambpl1, Stk10, Svil, Tanc1, Tbl3, Tbxa2r, Tdrkh, Tenm4,
Tent5a, Tgfb1i1, Tgfbr1, Tgtp1, Tha1, Timp2, Tle2, Tm6sf1, Tmem268, Tnrc6c, Tob1, Top1mt, Tpst2, Trappc5, Trim11, Trim36, Trim45, Tsc22d3, Ttc3, Tubgcp5, Ubn2, Uros, Wdr97, Whrn, Zxdb

Down-regulated or lower (250):
Il21r, Chst15, Ly6a, Tcstv6b, Psd, Gpat3, Tigit, Tap1, Lrrn4, Ezr, Jarid2, Niban3, Cited2, Chst11, H2-DMb1, H2-Q4, Dnase1l3, Klk1, Strip2, Trim7, Max, Mbtd1, Ciita, Cd40, Ybx3,
Stau2, Sardh, Ifi30, Fam53b, Anxa2, Ebi3, Iglc3, Cdkn1a, Cyb5r3, Tapbpl, Kcnip3, Cd4, Mrgpre, Pgpep1, Nacc2, H2-Eb1, Fam217b, B2m, Stat5a, Ankrd33b, Zmiz2, Traf3, Sbf2, Dyrk2, Cnot2,
Mob3a, Zbtb5, Hck, Sema6d, H2-Ob, Bach1, Nbl1, P2ry10, Baz1a, Ugcg, Nectin4, Tlr12, Sesn3, Nfkb2, Kit, Gramd2b, Adcy3, Casp4, Camk2a, Cyba, Slc2a6, Grina, Pakap, Txndc5, Ube2l6,
Ctsw, Treml6, Iqsec1, Icam1, Fscn1, Cd96, Tmem176a, Adgrg5, Cd33, Cep164, Src, Tspan2, Stac2, Il2rg, Card6, Nfkbib, Plbd2, Mknk2, Nrros, Vipr2, Cdh22, Kdr, H2aj, Plxnd1, Rtn4rl1,
Slamf9, Edem2, Oasl1, Itgb3, Procr, Cyp7b1, Ap3d1, Mreg, Fut8, Cd8b1, Tox2, Zfp516, Swap70, St8sia6, Atp6v1c1, Hsd11b1, Socs1, Ptafr, Il12rb2, Tnip1, Rab10, Ugt1a7c, Fam110a, Gpm6b, Cpne2,
Dok2, Dusp9, Pgam2, Ldlrap1, Grhpr, Shisa5, Bcl3, Tank, Cd44, Tgtp2, Igsf8, Cd38, Etv6, Slc52a3, H2-Aa, Anxa4, Cd74, H2-T22, H2-K1, Ggta1, Ehd3, Gab2, Rom1, Creb3, Grap,
Elp5, Armcx6, Hip1r, Traf1, Tapt1, Btg1, Lzts2, Pltp, Trib1, Cd52, Ltb, Ptprf, Btg3, Sbk1, Scrn1, Tor3a, Cttnbp2nl, Cxcl10, Cdhr1, Themis2, Mtmr14, H2-Q7, H2-Ab1, Cpne3, Adamtsl2,
Enpp4, Sowahc, Nr2f6, Lag3, Tcstv6a, Sack1f, Tmem150a, Atp13a3, Ddx54, Adipor2, Il10ra, Tmem176b, Apobec1, N4bp2l1, 9930111J21Rik2, Ppif, Myzap, Igkc, Ptpn22, Cnot12, 4930523C07Rik, Rcsd1, Zc3h12c, Nfkbie, Iglc2,
Myo6, Prr5l, Abcc6, H2-Oa, Tram2, Rasgrp3, Ptms, Fcrla, Nek1, Birc3, Itpr3, Grk3, Myo1h, Slc43a3, Cd82, Map3k8, H2-Q6, Herpud1, H2-D1, Tfrc, Serpina3g, Stat3, Slc8b1, Cd300c, Gpr157,
Plaur, Ppp1r11, Myo1g, Relb, Serpina3f, Pim1, Clcn2, Zfp599, Zfp950, Castor2, Rgcc, Stx6, Cd8a, Klhl42, Cd59a, H2-DMb2, Serpinc1, Rasal1, Prrg4, Ifi204, Izumo4, Tmem154, Fam89a, Iigp1, Bmp6
